Set: CRCGN011_HEPG2_24H:B05
Species: Homo sapiens
Database: Harmonizome dataset Carcinogenome Chemical Perturbation Carcinogenicity Signatures
Description: DMSO perturbation at 24 h in HEPG2 (Carcinogenome)
Set type: small molecule perturbation
Association: gene-small molecule perturbation associations by differential expression of gene following small molecule perturbation
Measurement: gene expression by L1000 assay

Increased expression (42):
LCN2, HERC6, MAP7, P4HTM, NUDT9, UBQLN2, STIMATE, PEX11A, MAST2, FASTKD5, PIP4K2B, SSBP2, PHKA1, GPATCH8, CCNF, TWSG1, WNT4, TMEM267, GRHPR, BAG1, ACYP2, COQ8A, ZKSCAN2, DIPK1A, GLT8D1,
COX6A2, ZNF668, PPP1R2, AKT1, PSMG1, MX1, APPL1, FAM114A1, TRAPPC13, TSPYL4, MAPKAPK2, PPP4R3B, TPD52L2, VCP, MED23, SCYL2, BNIP2

Decreased expression (47):
- IARS2 (isoleucyl-tRNA synthetase 2, mitochondrial)
- ADI1 (acireductone dioxygenase 1)
- CDC20 (cell division cycle 20)
- TRIB3 (tribbles pseudokinase 3)
- PCNA (proliferating cell nuclear antigen)
- CHMP4B (charged multivesicular body protein 4B)
- CCNB2 (cyclin B2)
- DNAJA3 (DnaJ heat shock protein family (Hsp40) member A3)
- CNDP2 (carnosine dipeptidase 2)
- DNM1L (dynamin 1L)
- CDKN1B (cyclin dependent kinase inhibitor 1B)
- SLC7A5 (solute carrier family 7 member 5)
- HAT1 (histone acetyltransferase 1)
- OXA1L (OXA1L mitochondrial inner membrane insertase)
- MAPK13 (mitogen-activated protein kinase 13)
- HEATR1 (HEAT repeat containing 1)
- ATP6V1D (ATPase H+ transporting V1 subunit D)
- XPO7 (exportin 7)
- TMCC2 (transmembrane and coiled-coil domain family 2)
- MTA1 (metastasis associated 1)
- CD58 (CD58 molecule)
- DMTN (dematin actin binding protein)
- ARHGEF17 (Rho guanine nucleotide exchange factor 17)
- GYPB (glycophorin B (MNS blood group))
- FIS1 (fission, mitochondrial 1)
- DSG2 (desmoglein 2)
- HTR6 (5-hydroxytryptamine receptor 6)
- ODR4 (odr-4 GPCR localization factor homolog)
- TES (testin LIM domain protein)
- HAPLN1 (hyaluronan and proteoglycan link protein 1)
- VASP (vasodilator stimulated phosphoprotein)
- ARPC5 (actin related protein 2/3 complex subunit 5)
- MAP4K4 (mitogen-activated protein kinase kinase kinase kinase 4)
- SLC35E2B (solute carrier family 35 member E2B)
- BEST1 (bestrophin 1)
- ITGAL (integrin subunit alpha L)
- TOMM20 (translocase of outer mitochondrial membrane 20)
- NPC1 (NPC intracellular cholesterol transporter 1)
- EPB42 (erythrocyte membrane protein band 4.2)
- RNPEP (arginyl aminopeptidase)
- CLK3 (CDC like kinase 3)
- LYL1 (LYL1 basic helix-loop-helix family member)
- CCNB1IP1 (cyclin B1 interacting protein 1)
- EIF5 (eukaryotic translation initiation factor 5)
- ALOX15B (arachidonate 15-lipoxygenase type B)
- RIN1 (Ras and Rab interactor 1)
- WIPF1 (WAS/WASL interacting protein family member 1)
